# CRCGN017_MCF10A.WT.HP_24H:A14

Organism: Homo sapiens
Source: Harmonizome dataset Carcinogenome Chemical Perturbation Carcinogenicity Signatures
Set type: small molecule perturbation
Association: gene-small molecule perturbation associations by differential expression of gene following small molecule perturbation
Measurement: gene expression by L1000 assay

pyocyanin 33.33 um perturbation at 24 h in MCF10A.WT.HP (Carcinogenome)

Increased expression (983):
HMOX1, AARS1, OXSR1, STX1A, MTHFD2, TXNRD1, DNAJB2, FHL2, LOC128125814, GFPT1, KLHL21, RAP1GAP, SLC3A2, CCNA1, COMP, RELB, UPP1, TICAM1, ARHGEF2, HBA1, LARP6, TRIB1, CHIC2, GLRX, SQSTM1,
ALAS1, ABHD4, HBEGF, IGF2BP2, AXIN1, RASAL2, DDX10, SERPINE1, ATF4, IGHMBP2, PPARG, TCP11L1, GARS1, IST1, DNAJB9, CEBPG, STK10, TNIP1, PPP1R13L, AFF4, CTSL, EPHA2, NRBF2, ITCH, SETD5,
CARS1, SLC1A4, RBM6, RIPOR1, RBM28, DYRK3, G0S2, SMURF1, GCC1, TUFT1, NPC1, FOSL1, LAMB3, ARHGEF5, BMP2, SLC7A11, MKLN1, RSRC2, PLK3, IFRD1, GID4, PLEKHM2, TRIB3, DLGAP4, UBE2H,
ULBP2, RAB11FIP5, HERPUD1, VAT1, ABL2, MAP3K4, PPP1R15A, PLAUR, SOWAHC, SPAG9, KCTD5, RALA, AKAP17A, AFTPH, YARS1, PTPN12, CD55, BRAF, ZFPM1, IER3, BCL7B, SPTAN1, CDC34, RLF, SLC35F2,
PHLDA3, TBPL1, INPP1, BMAL2, ACTN4, NFKB2, SPAG4, SARS1, PHGDH, KCMF1, CASC3, ZBTB35, NFIL3, NR1D1, AGPAT4, CLIP4, LIF, PARP6, NDEL1, TP53BP2, FOXJ3, HBB, ARMCX3, ATF3, GAREM1,
XPOT, TSC1, NR3C1, ZYX, PMAIP1, DCP1A, SERTAD2, POLD4, TRIP10, NCOA3, TRIP12, TAOK3, HDLBP, ANO1, GABPB1, NUP58, MAFG, XIAP, WIF1, PCGF1, CAMTA2, CLK3, NCK2, RUSC2, RIOK3,
DVL1, KLF7, ZFP36, MBD5, MGLL, CSNK1E, INHBA, SLC2A1, MAFF, NTM, CSGALNACT2, PLEKHF1, MYO10, ADGRE5, TMEM40, PYCR1, TRIM25, MMAB, KEAP1, CUX1, AGR2, SPTLC2, VSIG2, FAM50A, RAB23,
GRB10, HSPA5, EIF2AK3, ARCN1, BAMBI, HDAC5, CORO1C, ELF4, ZNF282, ABTB2, RRAGC, ANKRD11, GTF2IRD1, ETS1, PDGFA, DUSP5, DUSP7, DENND2D, FER, NUPR1, PRKAB2, MYH9, GAB2, KLF6, CTC1,
GMEB2, CBLL1, KBTBD2, TLE1, STXBP1, GALE, IL36G, TFF3, TARS1, TGIF1, KCNK1, ASNS, DCTN1, HCFC2, UBXN6, SMAD7, YTHDC1, DAPK3, COLGALT2, PCK2, SHMT2, EGFR, DOCK6, KRT34, RYBP,
MLPH, ADO, FIP1L1, MAP2K3, TES, KRT17, OPTN, PTHLH, VEGFC, LIN37, KAT5, UBA6, F3, STC2, EEIG1, ISG20, ZPR1, DUSP4, TNPO3, FEM1C, KIFC3, GOLGA4, PYGB, GPC1, PCBP1,
AGTPBP1, JMJD1C, BHLHE40, KDM7A, SPSB3, TFE3, FOSL2, FICD, IL1A, FOXO3, FAM193A, P2RX4, RABGEF1, SEC61G, SH3BP5, CYTH3, CYTH2, HIVEP2, TAFAZZIN, ACTC1, SCMH1, PKP1, CENPT, SNAI1, STX4,
VPS11, CDKN1C, EHD1, ADM, KLK11, ITPRID2, COL16A1, RHOF, UBAP1, NR2C2, H1-0, S100P, ARFGAP1, SLC35B1, SNX16, AP1G1, FBXW7, ZRSR2, TNFAIP6, MICALL1, IRF1, ASL, RTCA, TMEM39A, IL24,
OVOL1, SDC4, KMT5A, PARP8, TFG, VPS37B, SLC7A1, GTPBP2, UAP1L1, CLTCL1, FBXW4, TOM1, FYN, MSX2, CCDC186, MID1IP1, MANF, LONRF3, EGR1, MMP3, PHKG1, PALM2AKAP2, CYB5R2, TNFAIP3, TNIP2,
SULT2B1, DCAF17, AVEN, IFNB1, P4HA2, TJP1, CSF2, INPP4B, GMEB1, YY1AP1, TMBIM1, GARRE1, PLCD1, PNKP, ATG101, MED13L, AQP5, GPC4, LRRC32, TRPM4, ELL2, PPP2R5B, SFSWAP, BCAT1, RAP1GAP2,
PTGS2, MEF2A, DENND3, CLIP2, PALLD, REPS1, AMOTL2, LIMA1, SLC9A1, GNA15, LGALSL, ITPKC, WARS1, NIBAN1, DIXDC1, PORCN, AP1M2, GDI1, FLNB, GMPPA, CXCL8, AEN, SDCBP, XPO4, SH2D2A,
MAP4K4, PSMD2, SYNGAP1, POLR3D, LOC128031832, TGFA, CLCN6, PMS2, CHAC1, MACF1, RIPK2, IL11, ARAP2, CDK16, CALCOCO2, IL36RN, HYI, THSD7A, PTK6, AP5Z1, SOX9, TRIP4, CLPB, MAP4K5, SOD3,
EIF1, ACAA1, CLDN4, NRIP1, ZNF12, DNAJC3, SGCB, KTN1, EIF2B2, CTSV, RAB3GAP1, DOCK5, TMCC2, DYNC1LI2, SERPINB8, RAB8B, VPS4A, RCOR1, RMC1, MFAP4, RNF126, FGD6, MED15, DDR2, NGLY1,
MIER2, ACBD3, CDC73, ERP29, BTG1, CDH4, TGFB1I1, APBA3, RASGRP1, CHST11, THBS4, SMG9, GPRC5A, CHI3L2, ACTR1B, MXD1, EPHA4, PXDC1, EPRS1, FNBP4, HECTD3, MARS1, APBB2, EIF4EBP1, ESRP1,
CLIC3, MBD1, RNF24, EVA1B, NDOR1, CSRNP2, HYOU1, TBC1D2, LRP12, TGFBR1, GRAMD2B, ZC3H12A, TTC4, MYL9, CASP7, PSPC1, BANP, NMD3, ARL8B, IL1RAPL1, SMPD4, OLAH, KLHL7, PPP3CC, FTL,
ITGA6, GPATCH1, COG5, KRT33B, ENTREP1, SMAP1, SLC35A3, EDC3, LONP1, USP3, MKRN1, AZIN2, ZDHHC18, VLDLR, SAV1, CDV3, MYT1, MAST4, ANKZF1, DYNC1H1, SOCS6, BCL10, REXO2, SCRN1, BNIP1,
ARID3B, SIAH2, HSPA13, ZNF267, DAPP1, CRY2, FRS2, CELF1, SKIC2, BRD4, ACADL, PSAT1, WDR44, PPDPF, CDCP1, POPDC3, CDK7, TINF2, ZNF365, PHKA1, NFE2L1, R3HDM4, CDK5R1, ITGA5, FBN2,
ATOSB, KIF21B, TRIM13, PAX6, VCPKMT, TLK2, MAPK8, LRIG2, NKX3-2, PRPF3, LRRFIP1, LMO4, TRIM33, TAF1D, RELA, CLIP1, TOLLIP, PTK2B, MAN2A1, ST3GAL1, ITPR3, NAV3, RUNX1, ZFAND3, SLC4A7,
KDM5C, YIPF2, PHF20L1, TENM3, MAP4, TALDO1, SMTN, STAM2, ERCC6, AGPAT2, ELMO2, CDC42BPB, PDXK, MICAL1, GSK3B, TRAF6, RTN4, CHMP4B, AVPI1, PDCD6IP, ZBTB43, PRSS22, YJU2B, WIPI1, CREB1,
ZMYM2, UIMC1, KHNYN, MED13, PLEC, TUT7, CD44, LZTR1, SFRP4, CRCT1, ZNF451, TMCC1, FOXD1, SLC2A14, SPANXB1, WSB1, PGM3, ATXN3, BRD1, NAA35, PPP3R1, ZNF821, TFF1, BMP6, CXCL2,
PRDM1, ATG13, ZMYM5, TREM1, ZNF592, CLASRP, PPFIA4, RNF103, RHOG, NGF, PLEK2, PCNX1, KRT16, TRIM23, ISLR, JUN, ABLIM3, CAPRIN2, FBLN2, SNAP29, STX5, JOSD1, TIMP2, BYSL, GADD45A,
PDCD1LG2, SRPK2, EFL1, SPSB1, MAPK6, EDC4, ZBTB17, MAP3K2, CCL3L3, ETS2, CRYAB, NAB2, CCDC93, RBPJ, SLC2A3, PACS2, N4BP1, LGALS1, TMEM184B, CEP85, OSER1, HIVEP3, GABARAPL1, HBP1, ASAP2,
CAVIN1, AGER, DUSP8, HINFP, RAB9A, CCSER2, STRN4, MARK4, ARID3A, SKIL, LRCH3, DENND2A, GPR153, CREB5, HCAR3, RCOR3, HDAC11, NFKBIB, SSR4, KLK10, KDM6B, LOC102724428, TSPAN5, LRIG3, TRIO,
FERMT2, SEMA3B, CDK17, MFHAS1, HMGCL, FSTL1, CDK6, INTS11, KLHL26, RAD54L2, ADPRM, CD82, CST2, RAB5A, SRSF4, MAP7, ULBP1, CEMIP2, PPP2R5E, CCN5, NPPB, WNT5B, CCDC92, B4GALT1, CALU,
RALB, JAK1, ARHGAP32, NDRG1, GFOD1, ZNF281, GOLGA3, CCKBR, ALOXE3, KRT6B, CDC37L1, AGFG1, STAMBP, HABP4, IRS1, WIPF2, KLC3, KLF5, RNF208, FBXO7, GJB3, LAMC2, SPRY2, CADM1, DACT1,
IMMT, SH3TC2, KDM5B, GABPA, PLAU, DLX5, CAVIN3, STK17A, SEC24D, ARHGEF16, RBM5, HIVEP1, C6orf89, EIF1B, POU6F1, RET, FOXN2, MAP1LC3B, KCNK12, PLA2G4B, TNFRSF12A, SMG6, RHBDF1, NAPG, CTDNEP1,
EXOC3, ATXN7, PLIN2, WDR33, TBX3, GOLGB1, ATXN2, SMG7, ZFAND5, FBXO46, ADRB2, HS1BP3, CREB3L2, CNTN2, FNDC4, RGL4, SPAG7, PRSS8, IGF1R, PHF3, PANX1, FMOD, SFMBT1, RPS6KA2, LPAR2,
ANXA3, PAPPA2, MAST2, PGPEP1, ULK1, SLC6A9, RABGGTA, IARS1, FBXL12, LINC02762, PTPN21, KLC1, PLA2G15, SERPINB7, PTPN4, IPPK, ZNF222, CLIP3, TEC, MTMR3, ANKRD12, CTCF, PRRG1, ZC3H15, NLRP4,
CLDN18, ERCC1, ANKRD1, C4BPB, USP11, EZR, SH3BGRL3, CBL, MAFK, RARA, KIF2C, MYO1E, RRAS, RAMP3, PLXNA3, STBD1, CYTH1, IGF2BP3, GATA6, ZNF426, ALS2CL, PRSS3, CEP170B, BRIP1, TBC1D17,
PRELID3A, ATG2A, MN1, RSF1, MICAL2, IRS2, DOK7, SAP130, SLC17A7, RUNDC3A, USP8, USPL1, TRH, YEATS2, MZT2B, GSTM3, SPRY4, PCDHGA5, DDX54, FAM107A, IQCB1, PI4KA, SSH3, BCL3, FOXN3,
CD70, BICRA, LMBR1L, GTPBP1, GPATCH2L, NOL3, LIPG, DDX19B, MAP1B, PUM3, STX3, NOD2, LEFTY1, PLEKHO2, GPX2, INF2, CNPPD1, PFKFB3, PTS, KDM5A, FABP4, SNX11, JARID2, FAM110B, STK17B,
CA2, KIF13B, EIF4H, COPG1, SLIT2, ARID5A, TAB2, VEGFA, KLF4, ZCCHC8, MANBA, TAOK1, TBC1D1, BEGAIN, KATNA1, SUPT3H, WWC2, COL5A3, PINK1, NRG1, MINDY2, SIK3, HECTD4, SLC1A5, ACADVL,
PEX13, TMEM47, ARIH1, ZNF143, SPECC1L, MTO1, ALPG, DRAM1, RNF19B, PLIN1, SLC35E1, FSTL3, PDZRN3, XYLT1, KLK12, DNAJA4, ZHX2, RNF10, ALAS2, NFKBIE, GNA13, NCF2, GRPR, FRYL, PHIP,
WNT2, CPTP, NR4A1, MORC4, RASL10A, NEDD4L, TEX14, RINT1, OSTF1, KLHL24, INO80B, BCR, MAPK7, CDA, PLEKHA6, CCN4, RNF216, PEA15, SLC28A3, KLF10, PDLIM5, MARK3, ITSN2, CAP1, RCAN3,
BRWD1, CNOT4, CTAGE8, RABGGTB, FGFR1, CXCL3, ZXDA, ARHGEF12, AGO2, CATSPERB, REV1, ANKLE2, PDLIM1, ANAPC10, CNMD, EIF5A2, TXNL1, CWH43, SEC16A, BCAR3, OTUB2, IKZF5, TNFSF9, RND3, LOC124906748,
KLF13, UAP1, DAZAP1, CAV3, TESK2, CDK14, IL6, CDK11A

Decreased expression (1000):
OAT, PCNA, CRYZ, HDAC2, C1QBP, B4GAT1, HOXA5, TMEM50A, DERA, PARP1, TSEN2, ELOVL6, POLE2, COG2, STMN1, FASTKD5, UBR7, CYCS, IARS2, COX16, GET1, SLC5A6, PRCP, MYCBP, NT5DC2,
MCM3, KIF20A, RUVBL1, POLR1A, DCK, UQCR10, TM9SF3, NIPSNAP1, HAT1, ETFB, TARBP1, ARB2A, CCNB2, ADI1, KANSL1, BLCAP, NDUFA9, BIRC5, DHRS7, ACYP1, SMARCD2, CLCC1, ASB13, ERI2, AGL,
MCMBP, RRAGA, WDR5B, LPGAT1, GINS2, TMCO1, NASP, DNAAF2, OXCT1, PUF60, FBXO9, MAT2A, SLC35A5, TRMT1L, ATF5, TMX1, OXLD1, SCGB1D1, TMEM109, GLOD4, TMEM177, BRCA1, SGK1, RANBP6, LCMT2,
DHFR, NUSAP1, SHQ1, DHRS11, CREG1, CDK4, RBM8A, TMX2, TSFM, AGPAT1, TMEM14A, BZW2, TCTN3, HSD17B8, SDHAF3, HACL2, PSME3IP1, ASF1B, KHDC4, CETN3, DARS2, MRPS14, UNG, TRIP13, HSPA1A,
CPNE3, PCBD1, CBR4, TUBGCP5, CCDC25, RNASE7, CCT5, HOXA4, VPS45, RXYLT1, CDC25C, CDC45, JPT2, FKTN, PSRC1, MKKS, TSNAX, PARG, TM9SF2, TMEM186, PNPO, PHKB, C1GALT1C1, SYNJ2BP, TSPAN6,
CDC7, POLR2K, TRIM6-TRIM34, NUDT6, CENPS-CORT, UNC119B, PIGF, TSPYL4, C1RL, METTL8, TUSC2, HELLS, NSMCE4A, SNRPE, CROT, PIGN, ZSCAN5A, CIRBP, LBR, FKBP3, BID, SRSF2, GPD1L, PGRMC1, ITGB3BP,
GNG7, PSMB8, NAGPA, HMMR, INTS9, TCTN1, XPA, PSME2, SLCO2B1, CRIPT, FUZ, ZNF544, DCTPP1, ANGEL1, OSTM1, SLC25A46, ALG8, TMEM14B, HADH, PEX11B, ACTL6A, EFNA4, MTTP, KIF11, COX11,
HIBCH, MGST2, TSPAN3, SERF1A, CDK2, DTL, PFN1, MRPL11, HMGN4, PROS1, NIPSNAP2, SMIM8, FANCF, ADISSP, OSGEPL1, ADORA3, FKBP5, NDUFA8, GLT8D1, ZBED8, HEATR3, QRSL1, CDC23, FAM111A, TIPRL,
PIERCE1, ICAM3, RWDD3, TSPYL1, FAM216A, TPMT, HEXIM1, RBKS, SPTSSA, SF3A3, RPAP2, ZSCAN16, TXNDC9, GTF2A2, TFB2M, TRMT61B, COX15, PCYOX1L, TMEM80, ZNF629, FASTKD3, TSEN34, HSD17B11, PSMG1, RBM4B,
SAMM50, GCA, ILF2, FCER1A, PLGRKT, LACTB2, SNX6, SDHC, ZDHHC6, SIGMAR1, SLC9B2, DDIT4, CETN2, POLDIP2, AGBL2, WDR3, SKP1, CIDEB, PLSCR1, GINS1, UBE2G2, PTCD2, PIK3R3, TRIM52, AP5M1,
TCEAL1, RPP40, PSME3, PGAM4, ZNF83, ADH5, FASTKD1, ASTE1, RUNDC3B, TUBB6, NDUFS6, FABP6, VRK1, LSM5, PDK4, CCDC47, TTC13, SLC25A10, MS4A6A, ENTREP3, TBC1D4, ACP6, NAE1, NDUFB5, ERI3,
PDCD6, OIP5, ITGAE, POLD1, GLB1L2, LMNB1, ZNF512B, ICOS, SESN1, FABP1, UQCRC2, TMEM9B, CANT1, APRT, POLE3, CBX3, SYNRG, SCCPDH, NLRP2B, RFX5, RNF130, ATP5MC1, EIF4A3, CD4, IPO9,
UBA3, CPVL, POP5, CPT2, USP7, PSENEN, DFFB, CYB5R5, SUOX, NME3, SLC25A13, TEFM, ZNF248, PLS1, HHAT, GEMIN6, PON2, LIAS, EXTL2, MRFAP1L1, CCNA2, FAM114A2, CLN5, PRR15L, SIGIRR,
PEX3, PHOSPHO2-KLHL23, BBS1, SULT1E1, ARL17B, MCM9, POMGNT1, DYNC2LI1, FEN1, TASOR, USP14, EID1, PBLD, PIMREG, NUDT13, GLCE, POLG2, G6PC3, DRC9, GRAMD1C, MCM6, MINPP1, IL27RA, UBXN8, SKIC8,
LYSET, RRS1, HS2ST1, S100A4, AGGF1, PPT1, SEPHS1, BOLA1, TFEC, BBS10, TOR1AIP2, NTHL1, EBNA1BP2, CKAP2, RIOX1, METTL4, DNPH1, INTS5, B3GAT3, ZNF606, UROS, NME5, THEM6, TYW2, MFF,
SRSF3, MTRF1, NAGA, CPPED1, LGALS14, ERBB2, KRABD4, GNG10, FPGT, ZNF467, CHCHD7, TTC27, HSBP1, PMVK, B9D1, PRKAR2B, GTF2E2, TTC12, ZC3H4, BCL7C, TFAM, CD302, OAZ2, GTF2E1, NEDD4,
APBB1IP, DPM3, HACD2, SETMAR, CD58, LAPTM4B, RBMX, FRAT2, ALG6, ANP32A, PSME1, ZMYM1, NDUFS3, HSPA14, TMEM33, DOLK, GMNN, CTSO, MOGAT2, SRP9, NUDT3, SPA17, NUBPL, DPM1, SPCS1,
APOM, MPZL1, SLC38A10, HPS5, FRAT1, GCSH, CYBC1, ACSL5, GRID1, BEX4, LMAN2L, ACOT9, TM9SF1, EAPP, RCAN2, TUSC3, RGS19, ALDH5A1, WDR77, GINS3, DNAJA1, ZNF318, TM7SF3, PMPCA, HNRNPR,
ARL6IP5, MAGEA2B, DDX46, SPAG16, SETD6, PIGP, GDE1, MAVS, ABCB1, RBM14-RBM4, PRP4K, MRS2, VAV1, CDC123, PECR, TMEM121, ZNF189, SCARB1, DPYD, NME4, MPHOSPH6, ATRN, ATP5PF, CRYGC, RAB27A,
TOR3A, COMMD9, ZNF32, LSM2, TMT1A, COMMD8, HSPBP1, RABL3, EEF2KMT, SEC23IP, TMEM50B, RAB36, TMEM123, NAAA, NAA40, MAT2B, SCML1, PYCR3, CCNC, MYO5C, CHUK, KBTBD4, DDX52, PALB2, SLC37A4,
HNRNPA2B1, MRPS22, SLIRP, TRAPPC3, PDHB, BANF1, KDM8, CASP6, COG7, ZNF551, IL10RB, RNASE6, BRCC3, TMEM231, TK1, ACTR3B, TXLNA, PNLIPRP2, LDHD, RFC4, IGFLR1, SMARCE1, TBXAS1, FOXO4, CTNND1,
DRC3, SMIM10L1, TTC19, SLC27A5, TM2D1, P3H4, PPA2, ARRB1, TKFC, FUCA1, NDUFS2, HNRNPA0, TTC1, ISOC1, TFDP1, ATF7IP2, JRK, LGALS3BP, PLA2G12A, CACYBP, SLC25A12, RNF43, CFAP298, PAGR1, HYAL2,
TRIM5, BOLA2B, CREBL2, IMPACT, ATP5PB, TMEM230, CD46, MARCHF1, SLC25A14, AK2, TIMM23, UBAC1, NDUFA7, HNRNPAB, KIAA0586, CUTC, TBP, PRORP, CAAP1, SLC35E2B, CBY1, CPSF6, FARS2, HMCES, MAD2L1,
GPR88, SNX10, SNRNP25, SNRNP40, MRPL16, ICE2, GIMAP6, SCML2, ABCD3, RMI1, HLTF, PRKX, ACE, CEL, CNOT8, AAAS, FLOT2, HSPB1, MAGEA10, AMACR, PLK1, LYPLA1, SNRPC, SDF2, DNM1,
DSN1, NDUFV2, LY6G5C, PRUNE1, HSDL2, PRPF4, TSPAN31, ABCG5, PCMTD2, FAM110A, PSMA2, SAA4, UGT2A3, PPM1F, RPL23, RSAD1, SH2B1, CTR9, INTS14, TAF11, ZBTB24, PPIP5K1, ST20-MTHFS, IFT38, DEK,
RWDD2B, UBE3C, NDUFB6, DEAF1, VKORC1, IFI44, POGLUT1, APEX1, NHP2, TDO2, NUP62CL, NOTCH4, EFHC1, CDK2AP1, PPT2, HNRNPF, PARP16, ISOC2, MRPS18B, MPHOSPH9, ASB9, URI1, HSPE1, BCKDHB, TMEM254,
GTPBP8, HAVCR1, GAR1, MSRA, BPIFA1, TUFM, ARID4B, CYP2R1, LILRA1, CENPB, REEP5, TMEM168, PTCD3, SYNGR2, ELP5, THNSL1, QTRT1, ZNF324B, NDUFAF1, NSG1, FAM50B, GIMAP4, TMEM165, MNS1, AGPAT5,
SEC23A, ZNF207, NPR1, LOC100533997, FBXO3, UXT, FRG1, ECI2, RAB13, YARS2, SLC9A8, HSD17B10, PDCD4, BORCS6, TOM1L1, CDK1, CKLF-CMTM1, MSRB1, ABHD10, TRIM66, TRIM22, METTL17, MED7, COG4, TAF7,
RBBP7, RIN3, CSTF2T, TSPYL5, AURKA, LY6E, ACADM, PCLAF, UTP11, TIMM10B, RAB22A, NMU, HIRIP3, MACROH2A2, ZCCHC10, DCUN1D1, ISG20L2, RNASE2, DCLRE1A, POLR2L, PRRG2, TARDBP, BAG3, MRPL39, SRSF1,
FOXJ1, PITPNA, MS4A4A, ATXN10, TMCO6, SALL2, SCARA3, MMRN1, VAV3, SRSF5, PSIP1, PCF11, FIRRM, CENPX, FIBP, ZNF124, ZWINT, HLA-DOB, RYK, RABIF, SGCE, TCEAL4, SPC25, FABP2, PDSS2,
CFI, ACY1, YWHAB, HACD3, SELL, EPHX2, MAF, CUTA, WDR11, LONP2, PBK, KCTD12, NDN, MFAP3, MCM5, CSTF3, SERPINA7, NDC80, PIP4K2B, ZNF175, COQ2, GPAA1, CUEDC2, ANKRD10, XYLT2,
ADAMTS3, PIGC, SNRPD2, GP1BA, SREK1IP1, ZMYND10, CHL1, ARL3, RIBC2, ANKRD55, ROM1, TUBAL3, SELENOF, GNAL, SSR1, HNRNPM, SLC25A44, KRCC1, ABCC2, SNRPN, PIGH, CDX2, SRD5A3, BPHL, TAF9B,
SHMT1, IFT22, HERC6, BBIP1, TWNK, POLR3E, P2RY14, ASPM, HOXB5, SYBU, ZKSCAN2, IPO13, SLC26A2, ZBBX, SLC27A3, COQ9, SULT2A1, GALNT2, NME1, MAGEF1, SPPL2A, GATD3, DZIP1, ADGRL1, PRMT3,
MCM10, RFC3, RPUSD2, RNF5, NOLC1, MRPS11, MRPL34, CIAO1, EIF2B1, DDO, MDH1, KNOP1, SREBF1, KLHL27, NYNRIN, ALG5, SACM1L, DZANK1, PPP4R3B, FKBPL, ATG3, UGT2B28, TRAP1, LRBA, RIDA,
OSBPL11, SLC30A9, MCUB, APTX, CRTAC1, ABT1, PTTG1, SAC3D1, PRR7, VAPB, RPL39L, AIFM1, CFAP20, ZNF580, MPV17, THYN1, PPP4C, OGFOD1, HOXB2, POLR2D, GMPR2, NPL, SIRT5, P4HTM, DDOST,
HDHD3, ATMIN, CIAPIN1, MPC2, STOM, ANAPC15, CCDC51, DMAP1, MSH2, COA3, RABEPK, SYPL1, RNFT2, LDHB, AGTR1, HOXC4, ARF3, LARS2, ZNF813, DECR1, DNTTIP2, ORAI3, POGLUT2, CSAG2, ELAC1,
FAM124B, EXT2, EEF1E1, CCDC106, CRYZL1, PPP2R5D, NDFIP1, CBX6, ZNF322, INTS8, ZNF329, IDH3B, CEP192, SPIN2B, TPGS2, MAP2K5, NELFCD, PPID, COQ3, RAB11A, RPGRIP1L, IFT25, ACADSB, CSTPP1, MATR3,
PGGT1B, XRCC5, CD180, TUBA1A, CYFIP1, TM2D3, IFT140, CMC4, POLR3K, DPH5, BAAT, JAG2, XRCC6, SERPINA2, SNX17, AKAP7, EIF2AK2, TIA1, PSMD12, CYP11B2, NOPCHAP1, MAZ, GATB, ATP5F1C, PMEL,
GBA3, STOML2, PRDX4, NXPE3, XPNPEP3, ADAMDEC1, GGPS1, RPP38, DLGAP5, NAIP, THAP12, FAM32A, TYMS, AMDHD2, DNAJA3, SMPDL3A, SEMA4D, GRSF1, ARMC7, ENGASE, ASF1A, PDCD2, SRR, TNFSF10, CNPY4,
DAZAP2, WASHC3, VBP1, ERH, ADGRD2, PRPS2, APOA4, LYRM9, HMGB3, RIC8B, MCAT, G3BP2, PNRC2, ANKEF1, ATP7B, CBR1, LILRA3, UBAP2L, ACBD4, UBE2G1, HMGN5, HMGB2, PCMT1, BRD3OS, DNASE1
